Organism: Homo sapiens
Source: DSigDB
Evidence: expression signature from Connectivity Map microarrays

Down in PC3 cells (1):
DCPH1

Compound: Prestwick-920
